# GABRA5 knockdown 96h HCC515

Organism: Homo sapiens
Source: Enrichr library L1000 Kinase and GPCR Perturbations
Set type: genes differentially expressed after knockdown, knockout, mutation or overexpression of the named gene
Resource: https://clue.io/

Up-regulated or higher (300):
AAK1, ABCC9, ACE, ACOXL, ACTL7A, ADGB, ADRA1A, ADRA1B, AFAP1, AGBL3, AGGF1, AKT2, ALDOC, ALS2CL, AMELX, AP1S2, AP4E1, ASIP, ATG12, ATP8B3, ATXN7L1, B3GNT4, B9D1, BAZ2A, BBS7,
BEAN1, BPESC1, BRD8, BTRC, C2orf68, CACNA1E, CCDC144A, CCL17, CCL22, CD151, CDH18, CDKL3, CDKL5, CFAP46, CHRNA10, COL2A1, COL8A1, CRYBA4, CSPP1, CTAGE1, CUL7, CXXC1, CYP2C19, CYP2U1, CYSLTR1,
CYSLTR2, DCC, DKFZP547G183, DNAAF1, DNASE1L2, DPP6, DSTYK, DYNC2H1, EDA, EEF1AKMT2, ELP6, EPAS1, EPB41L1, EPB41L4A, EPB41L5, EPCIP, EPHA7, ERC1, ETAA1, EVC, EYA1, FAM13C, FAM193A, FAM76A, FANCE,
FBXO4, FKBP4, FOXN1, G6PC2, GAS8-AS1, GBE1, GFM1, GLRA3, GNG4, GOLGA2P5, GON4L, GP5, GPR21, GPR75, GRIK3, GSE1, GSTCD, GUCY1A2, GUCY1B2, H1-10, H2BC15, H3C11, H4C13, H4C7, HADH,
HCRTR1, HEMK1, HLA-DOA, HMG20A, HNRNPA3P1, HOXA2, HSPB1, HTT, HUWE1, IFNA17, IFNA2, IFNA7, IGBP1, IKZF1, IL2, INTS1, INVS, ITPA, JPH2, KCNA1, KCNJ2, KCNMB2, KIF24, KIF25-AS1, KIF26B,
KMT2D, KRT1, KRT19P2, KRT35, KRT84, KRTAP5-9, LDHAL6B, LIG4, LINC00837, LINC01963, LMAN1, LOC100134713, LOC100287483, LOC100507164, LOC1720, LOC202181, LPL, LRTM1, MAGEA8, MAGEB3, MAL, MAPK4, MAST1, MAU2, MCF2L2,
MCM3AP, MED18, MGC4859, MLL4, MLNR, MMP27, MORC1, MRNIP, MRTFA, MRTO4, MS4A5, MSH4, MTMR8, MYH7B, NEU2, NIPAL2, NOP14-AS1, NPAP1, NPHS2, NR2F6, NRDE2, NXF3, OCA2, OGFOD2, OLAH,
OR11A1, OR1E1, OR2J2, OR3A2, OR3A3, OR52A1, OR7A10, OR7A5, OR7C1, OR7C2, OR7E24, OVOL2, PACC1, PARVB, PATZ1, PCDHGA11, PCDHGC3, PCTP, PDE3B, PDE6B, PDE6C, PFKL, PHF3, PKD2L2, PLA2G1B,
PLXNB1, PMS2P1, POLM, POLR1F, POU1F1, PPARA, PPEF2, PREPL, PRKRA, PRPS1L1, PSMD9, PTTG2, PVRIG, PYGO1, QPCTL, QTRT1, RAB35, RAB9BP1, RADX, RAVER2, RFC1, RFPL1, RIMS3, RIPOR2, ROBO4,
RPL5, RPL6, RPS14, RPS2P45, RSPH6A, SAA3P, SALL2, SAMD9, SCRN3, SCRT1, SERPINB10, SERPINI2, SGCE, SLC16A5, SLC19A4P, SLC25A31, SLC2A4, SLC38A7, SLC39A9, SLC48A1, SLC6A7, SLIT1, SNHG3, SNTG2, SPACA1,
SPARCL1, SPATA31F2P, SPI1, STAMBPL1, SYCE1L, SYT5, SZT2, TAAR2, TAS2R7, TBC1D30, TBL3, TEDAR, TFCP2L1, THNSL1, THOC5, TIGD6, TNFSF11, TNN, TOX, TRMO, TRPC5, TRPM6, TUBB1, TUBGCP5, UNC5C,
USP18, USP27X, UTP14A, VAV3, WT1, XYLB, YWHAZ, ZBED8, ZC3H7A, ZFP36, ZFP37, ZFP69B, ZKSCAN8, ZMIZ2, ZNF132, ZNF141, ZNF225, ZNF391, ZNF471, ZNF549, ZNF674, ZNF675, ZNF780B, ZSCAN31, ZYX

Down-regulated or lower (300):
AACS, ACSF2, ACTR5, ADAMTSL2, AMELY, ANXA13, ANXA2, ANXA7, AP1AR, ARL3, ARL4D, ASIC3, ATF6B, ATP6V0E1, ATP7B, BARX2, BEGAIN, BIRC5, BMP2K, BORA, BRCC3, BRS3, BSDC1, BUD31, C10orf88,
CACNA1I, CACNG1, CAPZA2, CASP4, CCDC40, CCKAR, CD160, CD44, CDK5R1, CDK6, CDKN2D, CEBPB, CEBPZ, CENPM, CERS2, CES1P1, CHPF2, CHST12, CKAP5, CLEC16A, CLIP1, CNTNAP1, CNTNAP2, COBL, COL3A1,
COLQ, COQ2, COX5B, CREM, CRLF3, CRTAM, CRYGC, CSPG5, CTC1, CTDSPL, CUEDC2, CUTC, CYP7B1, DCK, DDX31, DENND1B, DERL2, DIAPH1, DKKL1, DLX4, DMP1, DMTN, DNAAF2, DNAJC22, DND1,
DPF3, DTNB, DUSP9, EDA2R, EEF1E1, ELK4, ENOPH1, EPOR, EREG, ETV7, EXD3, EXTL3, EYA2, FAM131A, FAM182A, FAM182B, FAM215A, FBXL18, FBXO21, FCGRT, FGF7, FGFR2, FLAD1, FNDC8, FZD1,
GABPB1, GBP1, GCGR, GDF15, GET1, GJB1, GJB4, GLA, GMCL1, GMEB1, GMPPB, GRIP1, GRM4, GTF2E2, GTF3C4, GZMH, HERC2, HIF1AN, HLA-C, HLA-E, HNRNPC, HSD17B12, HTR7P1, HYDIN, ICMT,
IGFBP2, IRF2, ISCA1, ITGA2, KCNH6, KCNJ14, KDM3B, KIAA0232, KIDINS220, KLHL20, KLRD1, KRT3, KSR1, LGALS13, LHX5, LILRA5, LIM2, LINC03124, LOC100130741, LOC100499177, LOC399904, LOC729799, LRP3, LRRC20, LRRC3,
LRRC8E, LSG1, LTF, MAGEC2, MAGED1, MAGI1, MALT1, MAN1A2, MAP1LC3C, MAP3K2, MAP6D1, MAP7D1, MAPKAPK2, MAPT, MARCHF7, MATN4, MBD3, MED28, METAP1, MICALL1, MINAR1, MLLT3, MMP7, MRPL22, MRPS28,
MYH15, MYO9A, MYOG, NAA16, NAA35, NCAPD3, NCBP3, NDFIP1, NDUFA9, NDUFB4, NDUFS4, NDUFV2, NECTIN2, NEMP1, NEO1, NKX2-8, NRF1, NUP160, NUP42, NUP54, OGG1, OGN, OR12D2, OR2B6, OSBP,
OXT, PARG, PCDHB3, PCMT1, PDCD5, PDLIM5, PDX1, PEX10, PGAP4, PHF2, PIDD1, PIK3C2B, PIK3C3, PLEKHB2, PLLP, POLB, POLR2B, PPP4R3B, PRX, PSMD2, PTS, PUM2, RAB4A, RAB5IF, RAD23A,
RAP1A, RAP2B, RCHY1, RERE, RND1, RNH1, RPL27, RPP30, RPS10, RPS29, RYBP, SAFB2, SAXO6, SCG2, SCIN, SDC1, SENP5, SETD4, SHMT1, SIGLEC5, SLC25A14, SLC26A1, SLC26A4, SLC33A1, SLC35F5,
SLC9A6, SLC9A7, SMAD4, SMAD9, SMC5, SMG8, SMPD1, SNIP1, SNTB2, SNX19, SPATA6, SPRY4, STAG1, STAT1, STK11, TAF5, TBX2, TCL1A, TCL6, TFAM, TIMM10B, TM2D3, TMBIM4, TMC7, TPGS2,
TPTE, TRPA1, TRPC7, TSSC4, TUSC2, TXLNGY, UBB, UGGT1, USO1, UXS1, VIM, VPS37C, VWA7, WDR55, WTAP, YJU2B, ZBTB25, ZBTB43, ZNF140, ZNF322P1, ZNF358, ZNF430, ZNF639, ZP2, ZZEF1
